Organism: Homo sapiens
Source: Harmonizome dataset Carcinogenome Chemical Perturbation Carcinogenicity Signatures
Set type: small molecule perturbation
Association: gene-small molecule perturbation associations by differential expression of gene following small molecule perturbation
Measurement: gene expression by L1000 assay

Increased expression (17):
CCNF, CHMP6, GRWD1, ELAC2, HBA1, FUZ, NDE1, AGL, ABCA3, SIRT3, APOBEC3C, ST3GAL5, CRYBB3, TNRC6B, PTDSS2, SPARC, TCF15

Decreased expression (16):
CHMP4B, MT2A, POLR2I, TMEM147, TBCB, MAPK13, COX6B1, KRT34, MNT, TXNRD1, RBM42, CANT1, SMG8, SAMD9, GLOD4, TNFAIP8

Gene list: CRCGN015_MCF10A_48H:M20
mestranol 32.62 um perturbation at 48 h in MCF10A (Carcinogenome)
